CPC003 HCC515 24H-enrofloxacin-10.0
Homo sapiens, Enrichr library LINCS L1000 Chem Pert

Set type: genes differentially expressed after treatment with a drug or compound
Resource: https://clue.io/

Up-regulated or higher (135):
AAK1 AASS ABHD6 ACTL7A ADCY9 ADGRG1 AGPAT5 AKAP9 ALDH3A1 ALMS1 ALOX5AP AOX1 AP1S1 APMAP APOBEC3A ARSD ARSJ ASB4 ATP1B1 ATP6V0C ATP9A AVL9 BAG3 BIN3 CAPRIN1
CBX3 CCDC6 CCKAR CD163 CDC14B CEP290 CHAC1 COPS7B COPS8 CRBN CREB1 CRTAP CTNNAL1 CTRL CXCR4 CXCR5 DCAF8 DNMT1 DUSP11 EI24 ELL2 ENPP1 EPHX2 EPS8 FAM234B
FGA FUBP1 GCLC HHLA1 HIC2 HLA-DRA HNRNPH2 HUNK IFNA2 IL16 INO80B INTS9 IQSEC3 ITCH ITGA2 ITGA2B ITGA8 ITIH3 ITPKC ITPR1 JMJD7 KAT8 KATNA1 KCNK5 KCNQ2
KIR3DL1 KLHL9 KNG1 L1CAM LDLRAP1 LGALS8 LOC644450 LOX LRP3 MAMLD1 MAPKBP1 MARS1 MIS18A MPZL1 MSX1 NASP NFIB NPAS2 NPBWR2 NPRL3 NRF1 ORC1 OSBPL7 PAIP1 PEBP1
PGAM1 PIN1P1 PLEKHH3 PMP22 PMPCA POU4F2 PPP1CA PPP1R7 PPP2R3B PRPF18 PSG3 PSORS1C2 PUS7L RARB RASA1 SNX11 SOS2 SRCAP ST3GAL6 ST6GAL1 SYT11 TAF6 TAPBPL TBC1D1 TCTN3
TEAD3 TEF TJAP1 TRPM3 TXNRD1 UBR7 UGCG ZNF492 ZNF493 ZWILCH

Down-regulated or lower (70):
ATXN2L, BCL2, CREBBP, DNAL4, HEATR1, COL10A1, ASF1A, ATF7IP, ITGB5, CD40, CA14, HLF, CALM1, SEC61A2, GOLPH3, DTNA, ZNF862, NR3C1, ALDH4A1, DYRK1B, CEP72, ARL2BP, GATD3, CALY, ZNF91,
GRTP1, CDKN2D, RFNG, SNTB2, CLDN7, CFAP298, ATAD2, TRAM2, PPFIBP2, AKT1, ZNF821, ACSBG1, NMT1, CSPG4, ARHGAP25, CREBZF, HILPDA, CORO1A, PPIA, CDC42, B9D2, CORO2B, ERBIN, ADAP2, NOS3,
PUM2, DPYD, DRAP1, CMAS, ACOX1, CEP135, DLEC1, CALU, ADCK2, BUB1, DDX23, CIB2, BCAT1, BABAM2, FBXO38, CASP10, GZMK, ZNF83, NXT1, BOP1
